# acetazolamide-1808

Organism: Homo sapiens
Source: Harmonizome dataset CMAP Signatures of Differentially Expressed Genes for Small Molecules
Set type: small molecule perturbation
Association: gene-small molecule associations by differential expression of gene following small molecule perturbation
Measurement: gene expression by microarray

Increased expression (99):
- DCAF8 (DDB1 and CUL4 associated factor 8)
- MDFIC (MyoD family inhibitor domain containing)
- KDM6A (lysine demethylase 6A)
- TBCD (tubulin folding cofactor D)
- KDELR1 (KDEL endoplasmic reticulum protein retention receptor 1)
- ARHGEF9 (Cdc42 guanine nucleotide exchange factor 9)
- DUS4L (dihydrouridine synthase 4 like)
- GMCL1 (germ cell-less 1, spermatogenesis associated)
- RPL23AP32 (ribosomal protein L23a pseudogene 32)
- LITAF (lipopolysaccharide induced TNF factor)
- IRF2 (interferon regulatory factor 2)
- DPP4 (dipeptidyl peptidase 4)
- TOR1AIP1 (torsin 1A interacting protein 1)
- PIAS1 (protein inhibitor of activated STAT 1)
- BTD (biotinidase)
- TMEFF1 (transmembrane protein with EGF like and two follistatin like domains 1)
- ARPP19 (cAMP regulated phosphoprotein 19)
- SS18 (SS18 subunit of BAF chromatin remodeling complex)
- NUDT4 (nudix hydrolase 4)
- STOM (stomatin)
- ATXN7L3B (ataxin 7 like 3B)
- HNMT (histamine N-methyltransferase)
- PDCD4 (programmed cell death 4)
- SCYL2 (SCY1 like pseudokinase 2)
- KLK10 (kallikrein related peptidase 10)
- GPR37 (G protein-coupled receptor 37)
- LPIN2 (lipin 2)
- TRIM23 (tripartite motif containing 23)
- MBTPS2 (membrane bound transcription factor peptidase, site 2)
- ACOT7 (acyl-CoA thioesterase 7)
- CHML (CHM like Rab escort protein)
- HOXA10 (homeobox A10)
- ZNF552 (zinc finger protein 552)
- NRIP1 (nuclear receptor interacting protein 1)
- STXBP3 (syntaxin binding protein 3)
- CA12 (carbonic anhydrase 12)
- KIDINS220 (kinase D interacting substrate 220)
- ITM2B (integral membrane protein 2B)
- NPTXR (neuronal pentraxin receptor)
- BECN1 (beclin 1)
- PTPN21 (protein tyrosine phosphatase non-receptor type 21)
- FSCN1 (fascin actin-bundling protein 1)
- CILK1 (ciliogenesis associated kinase 1)
- CCPG1 (cell cycle progression 1)
- CCNT2 (cyclin T2)
- JAK2 (Janus kinase 2)
- POLM (DNA polymerase mu)
- DRC9 (dynein regulatory complex subunit 9)
- GPALPP1 (GPALPP motifs containing 1)
- TIA1 (TIA1 cytotoxic granule associated RNA binding protein)
- CYP1A2 (cytochrome P450 family 1 subfamily A member 2)
- BLOC1S1 (biogenesis of lysosomal organelles complex 1 subunit 1)
- FANCF (FA complementation group F)
- ZNF358 (zinc finger protein 358)
- TNS2 (tensin 2)
- PKP3 (plakophilin 3)
- LEPROT (leptin receptor overlapping transcript)
- CPE (carboxypeptidase E)
- MPDZ (multiple PDZ domain crumbs cell polarity complex component)
- ZNF609 (zinc finger protein 609)
- NSD2 (nuclear receptor binding SET domain protein 2)
- DGCR11 (DiGeorge syndrome critical region gene 11)
- CLCN4 (Cl-/H+ antiporter 4)
- TIMP4 (TIMP metallopeptidase inhibitor 4)
- FAM117A (family with sequence similarity 117 member A)
- WWP2 (WW domain containing E3 ubiquitin protein ligase 2)
- SLC16A3 (solute carrier family 16 member 3)
- CCNA1 (cyclin A1)
- LYPD3 (LY6/PLAUR domain containing 3)
- IFIT3 (interferon induced protein with tetratricopeptide repeats 3)
- PIERCE1 (piercer of microtubule wall 1)
- PPP4R3B (protein phosphatase 4 regulatory subunit 3B)
- DZIP3 (DAZ interacting zinc finger protein 3)
- CREM (cAMP responsive element modulator)
- SLC9A8 (solute carrier family 9 member A8)
- NNT (nicotinamide nucleotide transhydrogenase)
- BRD4 (bromodomain containing 4)
- THOP1 (thimet oligopeptidase 1)
- DBNDD1 (dysbindin domain containing 1)
- EVI5 (ecotropic viral integration site 5)
- SENP6 (SUMO specific peptidase 6)
- WAPL (WAPL cohesin release factor)
- POMT2 (protein O-mannosyltransferase 2)
- HNRNPH1 (heterogeneous nuclear ribonucleoprotein H1)
- ZFYVE21 (zinc finger FYVE-type containing 21)
- KIAA0319L (KIAA0319 like)
- FH (fumarate hydratase)
- PODXL2 (podocalyxin like 2)
- HLA-G (major histocompatibility complex, class I, G)
- RRM1 (ribonucleotide reductase catalytic subunit M1)
- BCKDHB (branched chain keto acid dehydrogenase E1 subunit beta)
- TAF9B (TATA-box binding protein associated factor 9b)
- FZR1 (fizzy and cell division cycle 20 related 1)
- COL6A1 (collagen type VI alpha 1 chain)
- NEK2 (NIMA related kinase 2)
- ASPH (aspartate beta-hydroxylase)
- GATAD2A (GATA zinc finger domain containing 2A)
- FOXN3 (forkhead box N3)
- BABAM2 (BRISC and BRCA1 A complex member 2)

Decreased expression (98):
- ABHD8 (abhydrolase domain containing 8)
- ACTR8 (actin related protein 8)
- ANXA2P3 (annexin A2 pseudogene 3)
- ASB13 (ankyrin repeat and SOCS box containing 13)
- ASTE1 (asteroid structure-specific endonuclease 1)
- B3GALT4 (beta-1,3-galactosyltransferase 4)
- B4GALT2 (beta-1,4-galactosyltransferase 2)
- BCAS3 (BCAS3 microtubule associated cell migration factor)
- C6orf47 (chromosome 6 open reading frame 47)
- CAPN15 (calpain 15)
- CARD8 (caspase recruitment domain family member 8)
- CGREF1 (cell growth regulator with EF-hand domain 1)
- CHAC1 (ChaC glutathione specific gamma-glutamylcyclotransferase 1)
- CLCN2 (chloride voltage-gated channel 2)
- COASY (Coenzyme A synthase)
- CST4 (cystatin S)
- CWF19L1 (CWF19 like cell cycle control factor 1)
- CXCL2 (C-X-C motif chemokine ligand 2)
- CYP26B1 (cytochrome P450 family 26 subfamily B member 1)
- DHRS9 (dehydrogenase/reductase 9)
- DNMBP (dynamin binding protein)
- EN2 (engrailed homeobox 2)
- ERCC2 (ERCC excision repair 2, TFIIH core complex helicase subunit)
- ETNK2 (ethanolamine kinase 2)
- FAM53B (family with sequence similarity 53 member B)
- FBXW12 (F-box and WD repeat domain containing 12)
- FGD1 (FYVE, RhoGEF and PH domain containing 1)
- FGGY (FGGY carbohydrate kinase domain containing)
- FUT1 (fucosyltransferase 1 (H blood group))
- FUZ (fuzzy planar cell polarity protein)
- GBF1 (golgi brefeldin A resistant guanine nucleotide exchange factor 1)
- GLDC (glycine decarboxylase)
- GMIP (GEM interacting protein)
- GNAZ (G protein subunit alpha z)
- GRAMD4 (GRAM domain containing 4)
- GRPR (gastrin releasing peptide receptor)
- GRWD1 (glutamate rich WD repeat containing 1)
- HDAC7 (histone deacetylase 7)
- HIRA (histone cell cycle regulator)
- HLX (H2.0 like homeobox)
- HOXC4 (homeobox C4)
- IFT56 (intraflagellar transport 56)
- INPP5E (inositol polyphosphate-5-phosphatase E)
- JMJD4 (jumonji domain containing 4)
- KDM5C (lysine demethylase 5C)
- KIF3A (kinesin family member 3A)
- KIFC3 (kinesin family member C3)
- LAMC3 (laminin subunit gamma 3)
- LMNB1 (lamin B1)
- MAGEF1 (MAGE family member F1)
- MCMBP (minichromosome maintenance complex binding protein)
- MED9 (mediator complex subunit 9)
- MOXD1 (monooxygenase DBH like 1)
- MRPL52 (mitochondrial ribosomal protein L52)
- NECAP2 (NECAP endocytosis associated 2)
- NPR3 (natriuretic peptide receptor 3)
- PC (pyruvate carboxylase)
- PCSK7 (proprotein convertase subtilisin/kexin type 7)
- PIGZ (phosphatidylinositol glycan anchor biosynthesis class Z (Gwada blood group))
- PILRB (paired immunoglobin like type 2 receptor beta)
- PITPNM1 (phosphatidylinositol transfer protein membrane associated 1)
- PNRC1 (proline rich nuclear receptor coactivator 1)
- POTEKP (POTE ankyrin domain family member K, pseudogene)
- PXMP2 (peroxisomal membrane protein 2)
- RAB3IL1 (RAB3A interacting protein like 1)
- RAD54L2 (RAD54 like 2)
- RBM38 (RNA binding motif protein 38)
- RIN1 (Ras and Rab interactor 1)
- RPGR (retinitis pigmentosa GTPase regulator)
- RUSC2 (RUN and SH3 domain containing 2)
- SCAMP4 (secretory carrier membrane protein 4)
- SH2D2A (SH2 domain containing 2A)
- SH3GL1 (SH3 domain containing GRB2 like 1, endophilin A2)
- SIRT2 (sirtuin 2)
- SLC25A23 (solute carrier family 25 member 23)
- SLC38A12 (solute carrier family 38 member 12)
- SLC39A7 (solute carrier family 39 member 7)
- SMA4
- SPATA2L (spermatogenesis associated 2 like)
- STAG3L4 (STAG3 cohesin complex component like 4 (pseudogene))
- TAGLN3 (transgelin 3)
- TBX19 (T-box transcription factor 19)
- TINAGL1 (tubulointerstitial nephritis antigen like 1)
- TMEM242 (transmembrane protein 242)
- TOM1 (target of myb1 membrane trafficking protein)
- TPRA1 (transmembrane protein adipocyte associated 1)
- TSC22D4 (TSC22 domain family member 4)
- UAP1L1 (UDP-N-acetylglucosamine pyrophosphorylase 1 like 1)
- URM1 (ubiquitin related modifier 1)
- USP19 (ubiquitin specific peptidase 19)
- USP5 (ubiquitin specific peptidase 5)
- VPS33A (VPS33A core subunit of CORVET and HOPS complexes)
- WDR19 (WD repeat domain 19)
- ZBED8 (zinc finger BED-type containing 8)
- ZBTB22 (zinc finger and BTB domain containing 22)
- ZNF668 (zinc finger protein 668)
- ZNF747 (zinc finger protein 747)
- ZNF85 (zinc finger protein 85)
